# Hippocampal (Sst+) And Cingulate (Pvalb+) Interneuron, Somatosensory (Layer 5) Pyramidal Neuron Gene Module PMID19638972

Organism: Mus musculus
Source: Enrichr library HDSigDB Mouse 2021
Set type: gene signatures collected for Huntington's disease research
Resource: https://www.hdinhd.org/

Genes (219):
Hcn1, Aplp2, Sirt3, Cnr1, Glrx, Atp6ap2, E2f6, Asah2, Atxn7l3b, Tgfbi, Nrsn1, Slc20a1, Pcdha9, Slc38a2, Tmpo, Ppif, Cend1, Cdc50a, Lpgat1, Armh4, Gas6, Fgf18, Dynll2, Eno2, Adk,
Nsmf, Pcdha7, Atxn2, Ndufs2, Asb13, Hivep1, Enpp5, Cdca4, Aco2, Slc25a39, Rgs10, Sacm1l, Ppp1cc, Pcdha6, Pip5k1b, Sec22b, Kctd12, Rab3gap2, Slc25a33, Fam174b, Nefl, Fxyd6, Pcdha2, Pcdha8, Stac2,
Slc35f6, Lgmn, Gpd2, Nfya, Hibch, Slc6a8, Gstt1, Acyp2, Syt2, Slc39a6, Cox15, Ephb6, Nudt4, Nefh, Hhatl, Chchd10, Capza1, Polr3c, Clcn3, Apcdd1, Dio2, Trpt1, Fbxo33, Snapin, Clnk,
Oxnad1, Adsl, Specc1, Lynx1, Cpeb3, Trim62, Esrra, Hadhb, Celf4, Sh3gl3, Retreg1, Echs1, Ufm1, Nf2, Azi2, Cd99l2, Fgf9, Ublcp1, Hibadh, Nisch, Kdg4, Sfpq, Pcdhac1, Abcc5, Pcdha1,
Cyb5r3, Sncg, Chpt1, Pcdhac2, Pcid2, Tpm3, Pak1, Dexi, Fhdc1, Tmx2, Kcnab3, Btbd3, Vip, Bpnt2, Pcdha3, Cacng4, Pip5kl1, Uchl5, Cald1, Slbp, Acsl6, Fndc4, Pvalb, Wnt5a, Hapln1,
Dnajc27, Bcat1, Mkks, Cplx1, Lmbrd1, Ppt1, Fgf1, Gmnn, Tpgs2, Ugcg, Cxcl14, Bcl2l2, Pcdha10, Sec62, Col14a1, Flt3, Golph3, Fmo1, Cadm4, Itih5, Fgf12, Kcnma1, Cdv3, Dnlz, Cltb,
Auh, Gnaz, Etfa, Cfl2, Limk1, Rabepk, Fbxo28, Cks2, Vamp1, Pcdha5, Npas1, Abhd3, Ndufaf5, Vamp7, Mpp3, Clstn3, Slc19a2, Slc25a5, Ctsb, Fxyd5, Chchd7, Atf4, Cap2, Pcdha4b, Isca2,
Golga7, Mrpl48, Ahi1, Higd1a, Bckdhb, Ufsp2, Pip4p2, Anp32b, Habp4, Rangrf, Tmem50b, Pex5, Htr3a, Sat1, Limd2, Pcyt1a, Arhgef28, Ntm, Praf2, Bcan, Rprm, P2rx4, Odc1, Tmem135, Huwe1,
Idnk, Etnk1, Kctd9, Klf16, Ptpru, Ppargc1a, Ndufaf4, Ctsl, Luzp1, Sln, Stoml2, Scp2, Capn2, Pcdha11, Rab11fip5, Mcrip2, Flii, Rnf227, Synj2

Study: PMID:19638972
